norcyclobenzaprine-4776
Homo sapiens, Enrichr library Old CMAP

Set type: genes differentially expressed after treatment with a drug or compound
Resource: http://www.broadinstitute.org/cmap/

Up-regulated or higher (100):
ANG, APOC1, AQP3, ARFGAP3, ATG13, BDKRB2, BHLHE40, BMERB1, C14orf132, C1orf54, CACNA1H, CCDC28B, CCDC71, CD44, CEMIP, CGA, CHKB, CHRNA3, CIB2, COLGALT2, CRYBG2, CTH, CTNNA1, CYP26B1, DBH,
DENND3, DGCR6L, DNAJC12, DUSP4, ECPAS, EMID1, EMP1, EPOR, ETV5, F2RL1, FAM30A, FGF13, FGF18, FKBP14, GEM, GFI1, GNAT1, GPR3, GPRIN2, GSTP1, HMGCR, HOXB2, HSPA6, HYAL1, IL21R,
IL6R, INSIG1, IRS2, ISG20, ITPR1, KLF4, KLF6, KMO, LPIN1, LY6G6C, MAFF, MALL, MAP3K8, MGC2889, MICAL2, MNMIP1, MUC5B, NAA80, NEAT1, NF1, NFX1, NOL10, OGFR, OLFML2A, PHLDA1,
PLAUR, PRB4, PSEN2, RHOBTB2, RIF1, RNASE4, RPS3A, RUNX1, SGK2, SLC6A6, SLC7A1, SLC7A11, SLCO4C1, SNCG, SQLE, TEF, TFDP3, TFPI2, TGFBR3, TNFSF9, TRD, TRIM2, TRIM29, WIPI1, ZER1

Down-regulated or lower (100):
- AARSD1 (alanyl-tRNA synthetase domain containing 1)
- AKAP12 (A-kinase anchoring protein 12)
- ALKBH4 (alkB homolog 4, lysine demethylase)
- APH1B (aph-1B gamma-secretase subunit)
- APOD (apolipoprotein D)
- ARAP1 (ArfGAP with RhoGAP domain, ankyrin repeat and PH domain 1)
- ARHGEF16 (Rho guanine nucleotide exchange factor 16)
- B3GALT4 (beta-1,3-galactosyltransferase 4)
- BAX (BCL2 associated X, apoptosis regulator)
- BFSP1 (beaded filament structural protein 1)
- BRCA2 (BRCA2 DNA repair associated)
- BRINP3 (BMP/retinoic acid inducible neural specific 3)
- BRIP1 (BRCA1 interacting DNA helicase 1)
- CAPG (capping actin protein, gelsolin like)
- CEP97 (centrosomal protein 97)
- CIDEC (cell death inducing DFFA like effector c)
- CLCN5 (Cl-/H+ antiporter 5)
- CMTR1 (cap methyltransferase 1)
- CNN2 (calponin 2)
- CPPED1 (calcineurin like phosphoesterase domain containing 1)
- CWC25 (CWC25 spliceosome associated protein)
- DEAF1 (DEAF1 transcription factor)
- DHODH (dihydroorotate dehydrogenase (quinone))
- DHX8 (DEAH-box helicase 8)
- DNAJC22 (DnaJ heat shock protein family (Hsp40) member C22)
- DOCK1 (dedicator of cytokinesis 1)
- ECHDC3 (enoyl-CoA hydratase domain containing 3)
- ELMO3 (engulfment and cell motility 3)
- ELP3 (elongator acetyltransferase complex subunit 3)
- ENC1 (ectodermal-neural cortex 1)
- ERF (ETS2 repressor factor)
- EYA2 (EYA transcriptional coactivator and phosphatase 2)
- FILIP1L (filamin A interacting protein 1 like)
- FMO4 (flavin containing dimethylaniline monoxygenase 4)
- GALNT14 (polypeptide N-acetylgalactosaminyltransferase 14)
- GATC (glutamyl-tRNA amidotransferase subunit C)
- GINS4 (GINS complex subunit 4)
- GPRASP1 (G protein-coupled receptor associated sorting protein 1)
- H2BC4 (H2B clustered histone 4)
- H4C4 (H4 clustered histone 4)
- HEATR3 (HEAT repeat containing 3)
- ID1 (inhibitor of DNA binding 1)
- IFI6 (interferon alpha inducible protein 6)
- IL17RA (interleukin 17 receptor A)
- IQSEC2 (IQ motif and Sec7 domain ArfGEF 2)
- ITPKB (inositol-trisphosphate 3-kinase B)
- KIAA0894
- KLHL27 (kelch like family member 27)
- LOC100288007
- LOC100288413
- LY6G5C (lymphocyte antigen 6 family member G5C)
- MCM3 (minichromosome maintenance complex component 3)
- NCAM2 (neural cell adhesion molecule 2)
- NDUFAF7 (NADH:ubiquinone oxidoreductase complex assembly factor 7)
- NFE2L3 (NFE2 like bZIP transcription factor 3)
- NR1H3 (nuclear receptor subfamily 1 group H member 3)
- NUDT6 (nudix hydrolase 6)
- OR2F1 (olfactory receptor family 2 subfamily F member 1)
- OSGEPL1 (O-sialoglycoprotein endopeptidase like 1)
- PACSIN3 (protein kinase C and casein kinase substrate in neurons 3)
- PARP16 (poly(ADP-ribose) polymerase family member 16)
- PEMT (phosphatidylethanolamine N-methyltransferase)
- PIK3R2 (phosphoinositide-3-kinase regulatory subunit 2)
- POP1 (POP1 ribonuclease P/MRP subunit)
- PP14571
- PRKCD (protein kinase C delta)
- PRODH (proline dehydrogenase 1)
- PRPF39 (pre-mRNA processing factor 39)
- PSKH1 (protein serine kinase H1)
- PSME3IP1 (proteasome activator subunit 3 interacting protein 1)
- QPCT (glutaminyl-peptide cyclotransferase)
- RARS1 (arginyl-tRNA synthetase 1)
- SAYSD1 (SAYSVFN motif domain containing 1)
- SCPEP1 (serine carboxypeptidase 1)
- SEMA4A (semaphorin 4A)
- SLC2A8 (solute carrier family 2 member 8)
- SLC44A1 (solute carrier family 44 member 1)
- SULT2B1 (sulfotransferase family 2B member 1)
- SUV39H2 (SUV39H2 histone lysine methyltransferase)
- TCTA (T cell leukemia translocation altered)
- TCTN2 (tectonic family member 2)
- TMEM134 (transmembrane protein 134)
- TOMM22 (translocase of outer mitochondrial membrane 22)
- TPRA1 (transmembrane protein adipocyte associated 1)
- TRAPPC14 (trafficking protein particle complex subunit 14)
- TTC4 (tetratricopeptide repeat domain 4)
- TTLL1 (TTL family tubulin polyglutamylase complex subunit L1)
- USP39 (ubiquitin specific peptidase 39)
- VGF (VGF nerve growth factor inducible)
- YEATS4 (YEATS domain containing 4)
- YJU2B (YJU2 splicing factor homolog B)
- ZBTB48 (zinc finger and BTB domain containing 48)
- ZKSCAN3 (zinc finger with KRAB and SCAN domains 3)
- ZNF107 (zinc finger protein 107)
- ZNF331 (zinc finger protein 331)
- ZNF34 (zinc finger protein 34)
- ZNF428 (zinc finger protein 428)
- ZNF652 (zinc finger protein 652)
- ZNF747 (zinc finger protein 747)
- ZSCAN26 (zinc finger and SCAN domain containing 26)
